A549 PELITINIB 10NM 24H
Homo sapiens, Enrichr library Sciplex Drug Perturbation Signatures 2025

Set type: genes differentially expressed after treatment with a drug or compound
Resource: https://jaspar.elixir.no/

Up-regulated or higher (500):
AARS1, ABCC1, ACTN4, ADNP, AGFG1, AGMO, AHCTF1, AHCYL2, AHNAK2, AKR1B10, AKR1C1, AKR1C2, AKR7A2, ALCAM, ALDH1A1, ALDH3A1, AMBRA1, ANKLE2, ANKMY1, ANKRD11, ANKRD17, ANKS1B, ANXA1, AP1S3, AP2S1,
APH1B, APPBP2, AQR, ARGLU1, ARHGAP21, ARHGAP29, ARHGAP32, ARL15, ARPC4-TTLL3, ARRB1, ASCC1, ASPM, ASXL2, ATF7IP2, ATP13A3, ATP1B1, ATP2A2, ATP2B1, ATP8B1, ATRAID, ATXN1, AURKA, B4GALT4, B9D1, BABAM2,
BICD1, BNC2, BOD1L1, BRD3, BRK1, BSG, CACNA2D1, CADM2, CALM1, CALM2, CALR, CAMK2D, CANX, CASK, CBX5, CCDC14, CCND1, CCNJL, CCT3, CCT7, CD151, CDK5RAP2, CELF1, CENPE, CENPF,
CENPP, CEP89, CFH, CHD9, CHST3, CIP2A, CLIP1, CLIP2, CLTC, CLU, CNNM1, CNTN1, COASY, COL4A5, COPA, COPE, COX6C, CPEB2, CPLX2, CPNE4, CPSF1, CRADD, CRK, CSDE1, CSNK1G3,
CSTPP1, DCLK2, DFFA, DHCR7, DHDDS, DHRS3, DIAPH3, DIDO1, DIPK1A, DMWD, DNAJC22, DNMT1, DNPEP, DSCAM, DTNBP1, DYNC1H1, ECT2, EGFR, EHMT1, EIF1, EIF3A, EIF4E, EIF5B, ELOVL5, ELOVL6,
EMSY, ENAH, EPDR1, EPRS1, ERC2, EREG, ESYT2, EVL, EXOC5, EXOC6B, EZH2, FADS2, FAM120B, FAM133B, FAM168A, FAM168B, FAM174B, FANCI, FASTKD1, FAT1, FEM1C, FGD4, FOSB, FOXRED2, FTL,
FTO, GAA, GABRB3, GALM, GAPDH, GCLM, GDI2, GHDC, GNAQ, GNE, GOLPH3, GPATCH4, GPATCH8, GPC6, GPX2, GRAMD1A, GRIN2B, GSR, GSTP1, GTF2E2, GTF3C1, H2AZ2, H3-3B, HCFC1R1, HDAC4,
HDLBP, HERC4, HIF1A, HM13, HMBOX1, HMGB1, HNRNPA2B1, HSP90B1, HSPA8, HSPBP1, HSPD1, HUWE1, IBTK, IDH1, IDI1, IER5L, IFT74, IL6ST, ILF3, INO80, INPP5B, INTS2, IP6K1, IPMK, IRF2BP2,
ITGB5, JAK1, JMJD1C, JUP, KIF1B, KIF2C, KLHL5, KMT2C, KMT2E, KNOP1, KPNB1, KRT18, KRT8, KRT81, LARGE1, LARP1, LARS1, LCOR, LDLR, LMNA, LPP, LRCH1, LRRC41, LRRFIP1, LYPLA1,
MAGT1, MAML2, MAP1B, MAP3K14, MAP3K20, MAP7, MAPRE1, MAST4, MBOAT7, MCL1, MCM9, MDM2, MEPCE, MGME1, MGST2, MICU1, MICU2, MINK1, MIS18BP1, MLXIP, MMADHC, MORF4L1, MRC2, MRPS27, MRTFB,
MSH6, MTUS1, MUSK, MYH14, MYOF, NAMPT, NAP1L1, NAPEPLD, NCOA2, NEBL, NEK1, NEO1, NFE2L1, NFE2L2, NHERF1, NIN, NLK, NMT1, NOC3L, NPLOC4, NPTN, NQO1, NR3C1, NRAS, NRCAM,
NRP1, NRP2, NTN4, NTRK3, NUCKS1, NUDT19, OPA3, OS9, OSBPL3, OTUD7B, PABPC1, PAICS, PANK2, PAQR5, PARD3, PARD6B, PARN, PARPBP, PAWR, PCLAF, PCNX4, PDE3A, PDE4B, PDHX, PDLIM5,
PDS5B, PFN1, PHF14, PHGDH, PIGN, PIGT, PIKFYVE, PKM, PKN2, PLCE1, PLCXD3, PLEKHA6, PLOD2, PLS3, PMEPA1, POLN, POLR1A, POLR2L, PON2, PON3, POTEF, PPA2, PPHLN1, PPP1R12A, PPP2R5E,
PRC1, PRDX1, PRELID1, PRKD2, PRKDC, PRMT3, PRPF40A, PRRC2C, PSMA1, PSMA3, PSMA4, PSMC1, PSMD11, PSMD14, PTDSS2, PTGS2, PTMA, PTMS, PTPN12, PTPRF, PTPRJ, PUF60, PUM1, RAB5A, RAD21,
RAP1GDS1, RBM15, RFX3, RFX7, RGS17, RNASE1, RNASEK, RNF145, RNF24, RNGTT, ROBO1, ROCK1, ROCK2, RPL29, RPL37, RPL7A, RPLP1, RPLP2, RPN2, RPS12, RPS17, RPS2, RPS20, RPS23, RRBP1,
RRP1B, RSL1D1, RTF1, RTF2, RTN4, RUSC2, S100A10, S100A4, S100A6, SARS2, SCARB1, SCD, SDF2, SDHA, SEC61A1, SEL1L3, SEPTIN10, SF3B2, SFXN1, SKA2, SKAP2, SLC15A4, SLC20A2, SLC25A3, SLC38A6,
SLC47A1, SLC4A7, SLC5A6, SLC7A5, SLMAP, SMARCC1, SMYD3, SNX6, SOCS5, SPATS2, SQLE, SRGAP1, SSBP2, SSRP1, ST6GAL1, STAT1, STAT3, STXBP4, SUCLG2, SUGP2, SUZ12, SYT1, TACC1, TAF10, TAOK3,
TAPBP, TASOR2, TBC1D5, TFDP2, TGFB2, TGFBR2, THADA, TIAL1, TIMM23, TKT, TLE1, TM4SF20, TMED10, TMEM245, TMPO, TNFRSF21, TNKS2, TNPO3, TOB1, TOM1L2, TOP1, TOP3A, TPM4, TPR, TPT1,
TRAM1, TRIM27, TRIP12, TRNT1, TSEN34, TTC17, TUBB, TXNRD1, TYW1B, UBA2, UBE2R2, UBL4A, UBR5, UBTF, UBXN2A, UGDH, UGGT2, ULK4, USP22, USP5, USP9X, UTRN, VCP, VOPP1, VPS53,
VPS72, VRK3, WAC, WASHC4, WDPCP, WDR11, WIPF1, WNK1, WWTR1, XPR1, YWHAB, ZBTB11, ZBTB38, ZC3H4, ZDHHC9, ZFR, ZMYND8, ZNF106, ZNF280D, ZNF281, ZNF292, ZNF431, ZNF592, ZNF704, ZRANB3

Down-regulated or lower (500):
ZFAND6, ITGAV, THSD7A, ABL2, PRPF8, ETFA, TFPI, FN1, PLCH1, METTL8, ANXA2, ANP32A, ATRN, GTF2IRD1, EFNA5, RPS16, MBD4, SLC4A2, KYNU, UGGT1, NAP1L4, TDG, ENSA, ZBTB20, FMNL2,
SCAPER, CHD8, LUC7L3, DCAF6, IPO7, TATDN1, SPIRE1, SFPQ, ARID1A, AP1G1, CPNE8, ZMYM2, PPIA, TM4SF4, EFTUD2, LMTK2, DDAH1, SOAT1, LYRM4, POC1B, EZR, ITGA2, THSD4, IGFBP4, RALA,
ANXA4, MYH10, FLNB, RNF213, TENT2, DCTN2, ITGA3, EHBP1, RHOBTB1, ACACA, PRKCA, SBF2, DLGAP4, NT5DC3, HS2ST1, ABCC4, CNNM2, FAM107B, ASPH, ALG13, SLC12A2, PLS1, WWC1, COG7, GAB2,
MPP3, MCFD2, ITGB4, RASSF3, MASTL, LITAF, ZFYVE16, YWHAQ, URB2, FNDC3B, MUC5B, ADD3, LRIF1, CFDP1, CPEB4, HGD, PTP4A1, PDCD6IP, EIF4E2, RIMKLB, BLM, CHCHD3, BAZ2B, PPIB, ANKRD27,
USP36, DCBLD2, XRCC6, PDIA3, LPGAT1, PCDHB16, PCDH9, SSBP3, KIAA0319, PPP2R2A, SNAP25, HDGFL3, KIF16B, MYO1E, RUFY1, AVL9, SGPL1, TPM1, CLPTM1, USP25, SNRPB, ARHGAP5, CST1, NF1, SLC25A2,
SLC4A4, DENND5A, CYP24A1, LAMB1, UBA6, CRIM1, WDFY3, MAP4K3, NPC1, EXOC6, TTC28, ARL6IP1, DPP8, RPS9, CDK19, LIN9, FOSL1, SCRN1, NR2C1, UNC13A, NFIA, RPS14, ATXN2, HERC1, TSPAN14,
PTPN11, DIAPH2, RDX, CERS6, P4HA1, LGALS3BP, ATP11B, BCAS3, GNPDA1, STXBP5, STAM2, STX8, NOL10, RTN4RL2, CAMKMT, MPG, EML4, APBB2, CSGALNACT1, SLC25A43, RPAP2, TNRC18, PCED1B, SH3RF1, ATOSA,
FOXK2, CLDN2, SP3, ARHGAP17, RBPMS, GPRC5A, AXL, MARK3, RPS8, TBC1D8, BIRC6, SMC5, PDIA4, RPS6KB1, FBXL7, AFF1, NEDD9, SLC22A3, FAM13B, PDE10A, CATSPERB, BCL2L1, TET1, ERN1, THRB,
DHX34, SNX29, CDKAL1, ST3GAL1, RNF115, CCDC88A, ILKAP, STK39, RBM25, TLK2, RALGPS1, MED13L, WDR59, VSIG10, ARHGEF2, RPS7, CNTNAP3B, TFG, TCF12, METTL16, MYO9A, ZSWIM6, LRPPRC, LPIN2, SEPTIN6,
BICC1, FAF1, IGFBP3, PPP4R3B, LDHB, RPRD2, RPL23A, VPS54, SEZ6L2, DENND1A, PIGL, CD46, CST3, CP, DNMBP, ANKRD36C, NSMAF, PPP1R21, ST6GAL2, SEMA4B, RAP1GAP2, PRKAA1, NFX1, NPAS2, DDX3X,
ATP9A, RNF138, DIAPH1, EML1, SPRED1, LTBP1, DOCK11, NR6A1, RAB1A, MUC5AC, CTBP2, GCNT2, PDE1C, AP2B1, MGST3, NAA15, SF3B1, SPNS1, SLTM, WWOX, GLIS3, MYO1D, DPP9, GOLGA4, FGB,
RBM14-RBM4, CDK8, DYNC1LI1, UBE2D3, ARFGEF1, KATNBL1, RPL12, SND1, EVA1C, SRPK1, RORA, TMC5, FYCO1, SCAI, IFT43, VTI1A, SOS1, ETF1, PTPRA, AGR2, ARHGAP26, ZNF609, MACROD2, PARP4, PTGES2,
LIMCH1, TBL1XR1, IRF3, MSI2, ACYP2, MED13, ETNK1, BRWD3, GLYR1, EXT1, GART, GLE1, DENND5B, CCDC57, SVIL, PLEC, CAMSAP2, SLC6A6, RBM6, IQCJ-SCHIP1, TANC1, KIF13A, SLC7A6, DYRK1A, CCNYL1,
FHIT, WDFY1, RPL11, TAF4, TBL1X, GFPT1, HP1BP3, CAPN2, NUFIP2, FAM13A, LOC112694756, LUC7L, ZCCHC7, DNM1, NRG1, CALD1, UBAP1, CYP2S1, ITGA6, SMIM14, LYN, SLC35F2, AGAP1, ERICH1, TAF15,
DTNB, ITPRIPL2, NRDC, STAU2, LPAR1, SRSF4, GALNT15, ABCC3, PTGR1, RBM20, ANAPC10, TNS3, KIFC3, TOP2A, ABCB8, PDE4D, PTK2, HIP1, NFAT5, IKBIP, MICAL3, PPFIA1, PCMTD1, PTPRM, MAP3K9,
NUP153, CTNND1, ZFAT, POU2F1, LARP1B, NCAPG2, YTHDF3, TP63, IMMP1L, SLC30A5, USP34, RHPN2, TM7SF3, CMIP, RIN2, NBEAL1, FBXW7, DHX29, ATXN3, RPS27A, PAPPA, AHCYL1, CKAP5, RPL30, ALDH2,
MGLL, TUSC3, EIF4G2, RPTOR, NDUFS1, CLMN, GRAMD1B, SDCCAG8, KDELR1, IFT81, PDIA6, NUP214, PHF21A, INTS10, STAT5B, TRA2A, SMOX, TMEM161B, ZMYM4, LRRK2, PSD3, COBL, FOXP1, SCN9A, CLYBL,
THEM4, NLN, PLD3, CNOT10, SMAD5, CDHR3, PUS7, SH3D19, YIPF5, OPHN1, ZFAND3, RERE, STT3B, FOXJ3, PPCDC, GULP1, DENND4A, MARK4, UBE2E2, NEK7, MTCH2, PALLD, DSG2, HPCAL1, RGS3,
DNMT3A, RPS11, CACNA1D, KLF3, NGLY1, DHX9, RPS15, DOCK5, NUDC, TCF25, TNRC6B, ZNF146, GCLC, SMARCC2, CDC27, RASA2, GPCPD1, CCDC186, GGNBP2, NDUFAF6, MZF1, CA12, FNDC3A, ITSN2, HIPK2,
GMDS, PAK4, SH3PXD2A, EPS8, SUPT6H, SIK2, CD44, DOCK7, TC2N, IGSF1, N4BP2L2, SPAG9, SPG11, MTHFD1L, PTPRG, SLC23A1, TNRC6A, PRKAG2, TAOK1, RPL7L1, MYCBP2, VPS13B, RRP12, TTC21B, CUX1
